Organism: Homo sapiens
Source: Harmonizome dataset Carcinogenome Chemical Perturbation Carcinogenicity Signatures
Set type: small molecule perturbation
Association: gene-small molecule perturbation associations by differential expression of gene following small molecule perturbation
Measurement: gene expression by L1000 assay

Increased expression (34):
- NOTCH1 (notch receptor 1)
- ABCC5 (ATP binding cassette subfamily C member 5)
- CIAO3 (cytosolic iron-sulfur assembly component 3)
- PPARG (peroxisome proliferator activated receptor gamma)
- E2F2 (E2F transcription factor 2)
- DYRK3 (dual specificity tyrosine phosphorylation regulated kinase 3)
- STIMATE (STIM activating enhancer)
- P4HTM (prolyl 4-hydroxylase, transmembrane)
- ADAM10 (ADAM metallopeptidase domain 10)
- SIRT3 (sirtuin 3)
- GSTZ1 (glutathione S-transferase zeta 1)
- ABHD6 (abhydrolase domain containing 6, acylglycerol lipase)
- MELK (maternal embryonic leucine zipper kinase)
- PKN1 (protein kinase N1)
- CCNF (cyclin F)
- AMH (anti-Mullerian hormone)
- ADNP (activity dependent neuroprotector homeobox)
- KANSL3 (KAT8 regulatory NSL complex subunit 3)
- CHN1 (chimerin 1)
- LPAR2 (lysophosphatidic acid receptor 2)
- METRN (meteorin, glial cell differentiation regulator)
- EPHA3 (EPH receptor A3)
- DNTT (DNA nucleotidylexotransferase)
- TMEM59L (transmembrane protein 59 like)
- P4HA2 (prolyl 4-hydroxylase subunit alpha 2)
- NIT2 (nitrilase family member 2)
- FOXO3 (forkhead box O3)
- TAF1 (TATA-box binding protein associated factor 1)
- LRRC15 (leucine rich repeat containing 15)
- ADAM11 (ADAM metallopeptidase domain 11)
- POMC (proopiomelanocortin)
- PSPN (persephin)
- IKZF1 (IKAROS family zinc finger 1)
- OSBP2 (oxysterol binding protein 2)

Decreased expression (29):
- GOLT1B (golgi transport 1B)
- CDC20 (cell division cycle 20)
- LDHD (lactate dehydrogenase D)
- RGS2 (regulator of G protein signaling 2)
- CCDC86 (coiled-coil domain containing 86)
- FBXL12 (F-box and leucine rich repeat protein 12)
- TLR4 (toll like receptor 4)
- PEG10 (paternally expressed 10)
- CNDP2 (carnosine dipeptidase 2)
- NT5DC2 (5'-nucleotidase domain containing 2)
- HERPUD1 (homocysteine inducible ER protein with ubiquitin like domain 1)
- ST6GALNAC2 (ST6 N-acetylgalactosaminide alpha-2,6-sialyltransferase 2)
- ADAMTS5 (ADAM metallopeptidase with thrombospondin type 1 motif 5)
- UGDH (UDP-glucose 6-dehydrogenase)
- DHRS7 (dehydrogenase/reductase 7)
- ACLY (ATP citrate lyase)
- ABCF3 (ATP binding cassette subfamily F member 3)
- NES (nestin)
- NRIP1 (nuclear receptor interacting protein 1)
- DUSP6 (dual specificity phosphatase 6)
- MRPS16 (mitochondrial ribosomal protein S16)
- STX12 (syntaxin 12)
- SEC22A (SEC22 homolog A, vesicle trafficking protein)
- OR12D2 (olfactory receptor family 12 subfamily D member 2)
- LGALS1 (galectin 1)
- OXA1L (OXA1L mitochondrial inner membrane insertase)
- HAT1 (histone acetyltransferase 1)
- SAP30BP (SAP30 binding protein)
- PLSCR4 (phospholipid scramblase 4)

Gene list: CRCGN014_HEPG2_24H:C24
sorbic-acid 39.8 um perturbation at 24 h in HEPG2 (Carcinogenome)
